CRCGN017_MCF10A.WT.HP_24H:L18
Homo sapiens, Harmonizome dataset Carcinogenome Chemical Perturbation Carcinogenicity Signatures

ethyl methanesulfonate 11.26 um perturbation at 24 h in MCF10A.WT.HP (Carcinogenome)

Set type: small molecule perturbation
Association: gene-small molecule perturbation associations by differential expression of gene following small molecule perturbation
Measurement: gene expression by L1000 assay

Increased expression (27):
- ABCC5 (ATP binding cassette subfamily C member 5)
- EAPP (E2F associated phosphoprotein)
- CASP2 (caspase 2)
- ADGRE5 (adhesion G protein-coupled receptor E5)
- E2F2 (E2F transcription factor 2)
- ST3GAL5 (ST3 beta-galactoside alpha-2,3-sialyltransferase 5)
- SH3BP5 (SH3 domain binding protein 5)
- TIAM1 (TIAM Rac1 associated GEF 1)
- SRP54 (signal recognition particle 54)
- CCL2 (C-C motif chemokine ligand 2)
- MTA2 (metastasis associated 1 family member 2)
- SNCA (synuclein alpha)
- SPTSSA (serine palmitoyltransferase small subunit A)
- FOXC1 (forkhead box C1)
- ZNF148 (zinc finger protein 148)
- DCAF6 (DDB1 and CUL4 associated factor 6)
- FBXO7 (F-box protein 7)
- STRN3 (striatin 3)
- CCNT1 (cyclin T1)
- STAG2 (STAG2 cohesin complex component)
- PAPSS1 (3'-phosphoadenosine 5'-phosphosulfate synthase 1)
- MORF4L1 (mortality factor 4 like 1)
- ADD3 (adducin 3)
- BAZ1A (bromodomain adjacent to zinc finger domain 1A)
- XRCC6 (X-ray repair cross complementing 6)
- CD9 (CD9 molecule)
- STAMBP (STAM binding protein)

Decreased expression (33):
DNAJA3, S100A8, TIMM9, TXNDC9, RPS6KA1, G3BP1, ELAC2, VDAC1, MT2A, LSM5, ARID4B, PHKA1, SGK1, BASP1, SUPV3L1, PUM3, MT1X, PITPNC1, HLA-DOB, MRPS17, MAP3K8, ELAPOR1, FGF7, EEF1E1, MAN2C1,
TNIP3, TXNL1, ALPL, GCH1, CUTA, SNX7, ATIC, MAIP1
